LJP009 A549 24H-MLN-8054-0.12
Homo sapiens, Enrichr library LINCS L1000 Chem Pert

Set type: genes differentially expressed after treatment with a drug or compound
Resource: https://clue.io/

Up-regulated or higher (5):
ARID5B, CD24, CDKN1A, LOC100505650, TSPAN4

Down-regulated or lower (3):
- ACKR3 (atypical chemokine receptor 3)
- PLOD2 (procollagen-lysine,2-oxoglutarate 5-dioxygenase 2)
- PSCA (prostate stem cell antigen)
